Organism: Homo sapiens
Source: Enrichr library LINCS L1000 CRISPR KO Consensus Sigs
Set type: genes differentially expressed after knockdown, knockout, mutation or overexpression of the named gene
Resource: https://maayanlab.cloud/sigcom-lincs/#/Download

Up-regulated or higher (245):
NPIPB3, GLO1, AOC1, SLC16A1, PSIP1, ALDH5A1, FABP7, SAMD4A, ALDH3A2, STOM, F2R, PIPOX, GALNT12, IRF1, MPPED2, PNMA2, F2RL1, PMP2, SLC26A3, PAM, FZD3, MSX1, ADH5, KCNN2, TNNC1,
ITM2A, MYOT, SLC5A6, EMP1, CNR1, KLHL41, MUC2, AHNAK2, FAR2, CEACAM1, GJA1, PRKCA, ADH1B, ANXA6, PSMB8, ARL6IP5, ACTA1, SERPINB6, ATXN1, NRN1, CKB, NEDD9, ITGA4, SYNM, CHMP2B,
ODC1, PCOLCE2, TMEM47, MYL1, RCAN1, TCTA, PIP5K1B, RPS4Y1, CD34, ACTA2, USP18, PBX1, SULT2A1, OPHN1, TRIB2, EMX2, TNNT1, HPGDS, ITPKB, ARHGEF6, NPR3, ETHE1, TP53I3, PLCB1, MAP2K6,
CAPNS1, UBE2G2, MOXD1, PSMD10, ECM1, TNNC2, HOPX, FAM8A1, ANP32A, FAM3C, TBC1D31, CAMK2N1, AQP4, SPRY1, LRRC59, BAMBI, KLF9, ODAM, PPP2R2B, MYBPC1, TUBB, MMP12, GPM6A, F12, GSTA4,
PRF1, NUDT11, KRT19, CD69, FABP1, PGAM1, HMG20B, RHOA, HPGD, AUTS2, FZD7, EFHD1, PTCH1, DSP, LAMP5, IQGAP2, TTF1, S100A10, CLCA1, GNAS, ENO2, FZD5, COLEC12, CKM, ERAP2,
ID3, PFKL, NDRG4, P4HA1, S100B, GAP43, CYFIP1, BTN3A1, NES, TCAF1, PLAT, NRCAM, PEG3, DTNA, ABCA8, ADAMTS5, PSMD3, SPINK4, PTPRZ1, GPR37, AP1S2, SLC14A1, NIPSNAP1, MTCH1, SRI,
SRPX, CLIC3, DMD, ZW10, REG3A, TUBB2B, CSRP2, TSPAN13, SCRG1, NOP53, HILPDA, PLCE1, MLPH, PTX3, NEBL, CD59, GPR88, PRMT1, SI, BCHE, TFF1, GMDS, SH3BGR, TCIM, ANGPT1,
IFI27, CDH19, CLCA4, FGF9, BEX1, TUBB2A, MIA, LZTS1, ACTN2, TTN, SERPINA5, DHRS7, EHBP1, ACTG2, PDGFRA, SORBS1, PLP1, CD14, SLC2A10, VWA8, CYP3A4, SLC4A4, FXYD3, ABHD17A, TOX,
DRC9, CST1, DKK1, IFITM3, LGR5, PLA2G2A, FCGBP, PDE4DIP, BAALC, RAMP1, TSEN2, TGFBR3, CAPZB, LRBA, TMEM168, CSRP3, PPP2R5C, CYP3A5, SATB2, MEIS1, ABCG2, ACP6, TMOD1, LGALS1, RASGRP1,
PHLDA2, CHMP2A, CKAP4, PODXL, PCK1, TSPAN8, POSTN, UGT2B17, CYB561, CANT1, ALDH9A1, PSMB9, HCLS1, HAS2, RHOBTB3, MEF2C, SCG2, ECI2, TIMP3, CRYL1

Down-regulated or lower (245):
DNAJA3, PRPS2, BICD2, EIF5A, SPINK1, JAG1, POMZP3, TNFAIP6, LIMCH1, TGFBI, SOCS1, NNMT, SLC43A3, TFPI2, RNF115, LCN2, DSE, CPB1, ITIH5, FXYD2, NFU1, PPP1R16B, S100A11, BRD2, RAB32,
SEC61G, TTC39A, AGRN, EIF5B, RAB20, AQP1, RGS5, BGN, S100A12, GAS6, CFD, RPS17, CRISPLD2, PDE8A, FBXO21, LY96, TACSTD2, DEFB1, CCL19, NR2F2, CLDN5, ADIRF, CYP4B1, KRAS, CISH,
ACVR1, LRP8, ARHGEF4, ABCC8, G0S2, MPO, MMP2, MFSD1, TIMM9, ACD, ATP6V0B, SLC30A1, IL7R, FOSB, CCNE2, ATG101, DEGS1, SNX13, RIN2, SLC38A1, TBL1X, NDE1, PDE1A, AKR1C1, SLC24A3,
MBNL1, IL1R1, ZBTB18, INSR, CA2, TMT1A, CITED2, TSPYL5, CPE, IPO9, RUFY3, RPN1, BIRC3, PKP4, TM4SF1, SNX7, HPN, VTCN1, PRPF3, ARG2, GAB2, HYI, GOT1, KCNK3, LEPROT,
ZNF148, UCP2, POLD3, PIP, CDKN1A, COL16A1, TNS1, TYMP, RARRES2, SEMA3C, HAT1, CLDN1, CREBBP, AMOTL2, SLC25A46, NFIB, LST1, BID, RAPGEF5, MTMR2, MAFB, MNDA, ITGBL1, SHMT2, DEFA4,
CRISP3, MAD2L1, AKR1C2, SEC63, BICC1, COXFA4, SUPV3L1, DHCR24, PSMF1, PLK2, TMEM131, EFS, PDE10A, NAV2, PLAAT3, PPOX, ORC4, GAREM1, IL6, XPNPEP1, CCP110, CD93, GSTP1, MTF2, EEF1E1,
PF4, PLXNB2, BCL2L2, NMU, GPNMB, ALDH2, IPO13, PCLO, ALOX5, ASNS, ARNT2, GNG11, COPS7A, BTG1, AACS, LSM5, RXYLT1, TP63, HYOU1, ACSL1, DTL, ECHDC3, LYZ, IRAK3, KCNJ16,
PDZK1IP1, FGFR1, MT1M, NBPF10, CFB, BPIFA1, PTK2, ACKR1, FGFR2, CCNH, CD40, LPAR6, CHD4, CD55, KRT14, RBBP8, SLPI, CSTA, RAI2, TRIB3, TXNDC9, C2CD5, PELI1, SIRPA, NIT1,
SPRR2B, GNA11, TNFRSF21, CCL20, ARHGAP29, CLN3, TBC1D9, RRM1, KRT17, MED28, PFDN4, HSPA1A, COX7B, USP1, YY1AP1, BCAM, BRD4, IL6ST, PELO, STK39, MET, RETN, SGK1, TUBA4A, SLCO3A1,
FKBP4, PCNA, KRT5, KRT23, TIMP1, TESK1, ZBTB16, GABRE, REV1, CSPP1, SLC3A1, RAP1GAP2, NDNF, COL11A1, SLC7A8, SH3TC1, SLC31A2, SNAP29, PRKCI, CSGALNACT1

Gene list: CSNK1G1
